SH2B3
Homo sapiens, CM4AI KOLF21J CRISPRi Gene Perturbation Atlas, Harmonizome

Up-regulated genes (249):
ABCB1, ACKR3, ACTA1, ADGRA3, AHNAK2, AKR1C3, ALOX5AP, ALX3, ANKRD54, AOC1, APBB1IP, APOB, APOH, ARHGAP15, ARHGDIG, ARMCX5-GPRASP2, ARSF, ART4, ASCL2, ATP6AP2, BABAM1, BNIP2, BPNT2, C1GALT1C1L, C1orf74,
C1QTNF9, C8orf82, C9orf152, CABCOCO1, CAMK2A, CASQ2, CCDC70, CCDC83, CD109, CD80, CDH10, CELF3, CLEC18A, CLEC19A, CLIC5, CLN5, CNTN6, COL3A1, COX15, CPA2, CPHXL2, CT55, CTAGE9, CTSS, CTXN3,
CYP4F8, DACT2, DNAH2, DOK3, DQX1, DSG1, DTL, EHF, EPHX1, ERICH5, ETV6, EVI2A, FATE1, FBXO40, FGL2, FOXD4L4, FOXQ1, FRG2C, FST, GALNT5, GAST, GBP2, GCM1, GCM2, GFI1,
GJA3, GJB3, GJB6, GNGT2, GOLGA6A, GPR149, GPRC5A, GRIN1, GSDMA, GSPT1, HAS1, HCRT, HHEX, HIC1, HK3, HMGCLL1, HMGCS1, HMGCS2, HTR3E, HTRA4, IFT20, IL1B, IL22RA1, IL5RA, IL9R,
ISLR2, ISM2, KCNA6, KCNK9, KISS1, KLK8, LAMP3, LANCL3, LAT, LCP2, LCTL, LDAF1, LIX1, LMOD1, LOC107986837, LOC124900192, LRRC10B, LRRC73, LRRC74A, LRRN4CL, LTB, LTB4R2, MAB21L1, MAGEB16, MAGOH,
MANF, MCAM, MFAP2, MKRN3, MOB3C, MOS, MPP4, MRC1, MRGPRX3, MRLN, MS4A6E, MSLN, MT1X, MUSTN1, MYH13, MYO1A, MYO9B, MZT2B, N4BP2L2, NAE1, NCAPD3, NEUROD4, NGEF, NIPSNAP2, NRAP,
NSG2, OC90, OR2L2, OSBPL5, OSTN, OTOA, P2RX6, P2RY13, PARVG, PCDHB1, PCDHGB4, PEAR1, PFN1, PGLYRP2, PIGZ, PIP, PLEKHA1, PLIN1, PLVAP, POU5F1, PPIAL4G, PPIG, PRDM16, PRM1, PRR35,
PRRT1, PSAPL1, PTGER1, PTGIR, PTPRC, QNG1, RAD9B, RAX2, RHOB, RIIAD1, RNF122, RPF2, RPL4, RSBN1L, RSPO3, RTN4RL1, SBSN, SCG2, SCN2B, SELENOI, SKIC2, SLC11A1, SLC13A2, SLC22A16, SLC26A9,
SLC6A14, SLFN12L, SMARCA5, SMARCD2, SPAG6, SPDYC, SPDYE6, SPEGNB, SPINK7, SPMIP10, SRSF3, SSMEM1, SSTR1, ST8SIA4, STMN1, SUMO2, TAL2, TBPL2, TCF4, TICAM1, TIFA, TLR8, TMEM45B, TMPRSS12, TNFAIP6,
TNNI1, TNS4, TP53AIP1, TPRN, TRIM60, TSPAN32, TTC24, TTC36, TXNDC2, URAD, USP26, VAV2, VAX2, VN1R1, VNN2, VWA3A, WNT9A, ZFYVE19, ZNF141, ZNF277, ZNF610, ZNF648, ZNF662, ZNF804B
